Gene set: Genes Up-Regulated In HDACi-106 Treated PBMCs From Friedreich Ataxia Patients Vs Controls GSE30933
Species: Mus musculus
Database: Enrichr library HDSigDB Mouse 2021
Study: GSE30933
Set type: gene signatures collected for Huntington's disease research
Resource: https://www.hdinhd.org/

Genes (319):
Gbgt1, Melk, Top2a, Myof, Lrrfip1, Stambpl1, Ndufs8, Urm1, Hmmr, Fuom, Rmi2, Dlgap5, Nr2c2ap, Cd38, C2, Nrp1, Ctsz, Mcm10, Cpa3, Arhgap10, F12, Psmd1, Snrnp25, Trim21, Ckap2l,
Rrp9, Trpv2, Kif11, Ipo4, Uhrf1, Polr2e, Acp2, Gbp5, Ephb2, Serping1, Pold1, Stat1, Prxl2b, Irf9, Cish, Pclaf, Tmem236, Ctsa, Urod, Vamp5, Rad51ap1, P2ry6, Kif1a, Il2ra, Wdr4,
Mb21d2, Mrpl15, Cstf2, Ptpn23, Ttyh3, Rnh1, Apod, Nrros, Rgs12, Sash1, Cks1b, Pttg1, Aspm, Rfx1, Mast4, H2ax, Ttc23, Slc25a22, Slco2b1, Bcl2l1, Cdca8, Rcn1, Man2b1, Ak2, Coprs,
Cdt1, Lgals9, Gbp2b, Eng, Bhlhe41, Slc38a10, Limk1, Thop1, Mcm4, Gbp7, Bcl2l2, Slc2a8, Igfbp7, Chchd6, Tut1, Plau, Polr1c, Ccdc34, Socs2, Dtl, Fes, Mad2l1, Mat2a, Lag3, Bloc1s5,
Oaf, Ccnb2, Nusap1, Cdca7, Galm, Psmd14, Fah, Prorp, Hsph1, Prc1, Cotl1, Mcm2, Lrp8, Kif15, Phf19, Rps21, Ikzf4, Psmb8, Ceacam2, Cd84, Smarcc2, Cenpe, Mlec, Hnrnpab, Dpp9,
Plk4, Dpp3, Tubb2a, Commd1, Pbk, Rasgrp3, Grwd1, Cep55, Polq, Lars2, Sar1b, Ccna2, Pparg, Glyctk, Atox1, Hapln3, Gins2, Cxcl10, Dus3l, Pcbd1, Pum3, Ubd, Mrpl12, Kif20a, Cenpf,
Pstpip2, Susd1, Jchain, Spag5, Fez2, Nup85, Eftud2, Micos13, Cluh, Lap3, Snx8, Nt5dc2, Mis18bp1, Bub1b, Nop16, Pck2, Prg4, Ebna1bp2, Igsf6, Ptms, Dctpp1, Slc5a6, Il27ra, Hsd17b14, Pkmyt1,
Rplp1rt, Tcn2, Camk1, Pole2, Gimap8, Cndp2, Usp5, Slc39a11, Lgals3bp, Abi3, Tyms, Dhrs4, Ube2s, Piezo1, E2f2, Kntc1, Acy1, Clec1a, Ndufv2, Batf, Dgka, Tap2, Nr1h3, Jak2, Cbs,
C1qb, Exo1, Ciita, Desi1, Tomm40, Cdk1, Ube2c, Poglut3, Acp5, Fbp1, Slc9a9, Cxcl9, Renbp, Psme2, Dusp3, Trip13, Gngt2, Bub1, Srrt, Hjurp, Mcm5, Fastkd1, Ptma, Aurkb, Slc29a1,
Ghdc, Mtap, Ube2t, Acot7, Tubb2b, Rexo5, Ncapg, Mgrn1, Hk3, Uap1l1, Mrpl24, Ly96, Fbxo6, Nagpa, Glmp, Rps6ka4, Cdkn3, Ccnf, G6pc3, Cyb561a3, Hemk1, Atp6v1d, Cdca2, Rbp1, Cdc20,
Lrpap1, Naglu, Cenpm, Lhfpl2, Hspe1-rs1, Alg8, Tpsb2, Mapk13, Parvg, Pepd, Tk1, Ttf2, Mettl26, Ctsc, Fermt3, Trip6, Srm, Apex2, Ppihl, Arrb1, Gmppa, Zscan26, Cks2, Tpx2, Uqcrh,
Slc38a7, Dscc1, Tmem138, Tnfsf13, Cenpa, Mmp9, Fis1, Tnfsf13b, Fcer1a, Fgr, Slamf8, Mapkapk3, C1qa, Cdca5, Pla2g7, Nefh, Atp8b4, Atp2a2, Slc5a8, Stab1, Josd2, Sars2, Bri3, Igf2bp2, Lmnb2,
Ifi35, Ntpcr, Plcb2, Apoc1, Atic, Ccl11, Epsti1, Havcr2, Mydgf, Rmdn3, Slc37a2, Dnajc12, Fcer1g, Sbno2, Ccl8, Mgst2, C1qc, Pmch, Ndn
